Organism: Homo sapiens
Source: Harmonizome dataset CM4AI KOLF21J CRISPRi Gene Perturbation Atlas
Set type: gene perturbation
Association: gene-gene perturbation associations by differential expression of gene A following perturbation of gene B
Measurement: gene expression by RNA-seq

Increased expression (225):
BARX1, SPINT4, PCDHB13, MYH7B, DNAJC5G, LRRC70, GABRA6, GSTT2B, CD200R1L, ADRA1B, CDKN2A, LY6G5C, PARP15, MTTP, VWA3A, APBB1IP, C1orf146, BMX, FNDC11, CFAP157, CARD9, ART4, GLYATL1B, TPH1, FAM229A,
SPMAP2L, PCDHAC1, ACOX2, R3HDML, PCDHB4, GUCA1C, PIGZ, NXPH3, NDRG1, SPINK4, CSRP3, TMEM212, SCG2, ZSCAN5B, TNFRSF13B, DGAT2L6, RASSF10, RPL3L, FSCN2, CRX, FABP12, SPDYE11, S100A5, C1GALT1C1L, SETSIP,
F7, TPSD1, SUSD2, SH2D6, SPINT3, AIFM3, PAX6, FAM156B, OLIG1, MEI1, CIITA, TRPC5OS, CIROZ, TRPC7, SPI1, TMPRSS3, FOXC1, WNT16, DOK7, SPATA25, IMPG2, ABCA8, VN1R1, PNLIPRP3, GPX5,
LOC124904542, H4C14, DEFB131B, RTL9, GK3, CPHXL2, GNGT2, OTOF, YPEL4, INSIG2, GATA1, SLC22A25, IL31RA, MAG, MAGEB3, CDX2, ACTL10, RS1, ELAVL4, FPR2, KLRF1, GSC, ATP2B3, GATA6, CNGA3,
PRG4, ZAR1L, LRRC72, OR2D2, SAMD11, PGA4, NR0B1, TBX20, CPLX3, CLRN1, BLID, OR9Q1, TG, ABCA10, CCL22, LST1, MT1M, TPPP2, HHIPL2, PTHLH, CLEC9A, RNF224, HTR1B, LRRC74B, KLK7,
HS3ST6, SEC14L3, CYP2A6, CRYBB3, ADORA3, SYNE3, GPR12, EFCAB9, ALDH3B2, IRGC, CCL27, EBF3, SLC25A52, DGCR6, BAHCC1, IL40, DMRT1, NAT16, STOML3, GALNT5, IGF2BP2, STAP1, ANKRD30A, SYT5, BHLHA15,
GOLGA8H, SLC36A3, HLA-DQB2, PODN, DKK1, CCNA1, GPRC6A, ASAH2, BCL2L15, CTRB1, MAGEC3, KCNA5, IL20, CYP3A43, TDO2, TGM4, ANGPTL3, CRTAM, GMPR, ANGPTL1, RASSF8, ARHGEF17, DYNLT5, GLB1L2, STBD1,
GCFC2, MARVELD1, SF3A2, ZNF410, RAD51, FMC1, DCAKD, KCNH3, FAM89B, METTL2B, USH1C, DPH1, SPHKAP, ASTN2, LIF, ZHX3, CR1, CD37, REPS2, PAQR4, PIN1, GABARAPL2, HILPDA, LBHD1, CHTF8,
WDR88, CDRT4, TATDN1, HECW1, DNAL1, CHMP6, SLC35G2, NR2C1, TMEM51, UAP1, RP9, SLC60A1, HIPK2, MAST3, USP28, PRKAR1A, ZFP41, PTGES2, SNRPF, TSC1, PURB, TMT1A, DIAPH1, MAFB, LSAMP

Decreased expression (106):
- JOSD2 (Josephin domain containing 2)
- TRIL (TLR4 interactor with leucine rich repeats)
- KCNH1 (potassium voltage-gated channel subfamily H member 1)
- NCCRP1 (NCCRP1, F-box associated domain containing)
- SERF1A (small EDRK-rich factor 1A)
- AMDHD1 (amidohydrolase domain containing 1)
- THEM6 (thioesterase superfamily member 6)
- GDA (guanine deaminase)
- CD48 (CD48 molecule)
- ROM1 (retinal outer segment membrane protein 1)
- ACTR3C (actin related protein 3C)
- PSORS1C1 (psoriasis susceptibility 1 candidate 1)
- MAPK11 (mitogen-activated protein kinase 11)
- TMEM179 (transmembrane protein 179)
- CORIN (corin, serine peptidase)
- UPF3B (UPF3B regulator of nonsense mediated mRNA decay)
- CXCL1 (C-X-C motif chemokine ligand 1)
- PTGER1 (prostaglandin E receptor 1)
- TDRD1 (tudor domain containing 1)
- SLCO1B1 (solute carrier organic anion transporter family member 1B1)
- DPPA3 (developmental pluripotency associated 3)
- OR2A42 (olfactory receptor family 2 subfamily A member 42)
- AVP (arginine vasopressin)
- LRRC8E (leucine rich repeat containing 8 VRAC subunit E)
- COL19A1 (collagen type XIX alpha 1 chain)
- CD79B (CD79b molecule)
- TEKT5 (tektin 5)
- SMIM35 (small integral membrane protein 35)
- DEUP1 (deuterosome assembly protein 1)
- P2RY13 (purinergic receptor P2Y13)
- TLNRD1 (talin rod domain containing 1)
- SLC2A7 (solute carrier family 2 member 7)
- GRIN3A (glutamate ionotropic receptor NMDA type subunit 3A)
- HLA-DOB (major histocompatibility complex, class II, DO beta)
- RASD2 (RASD family member 2)
- MRAP (melanocortin 2 receptor accessory protein)
- MRPS16 (mitochondrial ribosomal protein S16)
- SPDYE16 (speedy/RINGO cell cycle regulator family member E16)
- IL21R (interleukin 21 receptor)
- MAGEB17 (MAGE family member B17)
- ZNF365 (zinc finger protein 365)
- GIPR (gastric inhibitory polypeptide receptor)
- BBS12 (Bardet-Biedl syndrome 12)
- TRAPPC12 (trafficking protein particle complex subunit 12)
- ATP8B2 (ATPase phospholipid transporting 8B2)
- GMDS (GDP-mannose 4,6-dehydratase)
- KCNG2 (potassium voltage-gated channel modifier subfamily G member 2)
- ACSF3 (acyl-CoA synthetase family member 3)
- IL6ST-DT (IL6ST divergent transcript)
- CRIP2 (cysteine rich protein 2)
- LBP (lipopolysaccharide binding protein)
- EPB41L4A (erythrocyte membrane protein band 4.1 like 4A)
- ZNF10 (zinc finger protein 10)
- BLZF1 (basic leucine zipper nuclear factor 1)
- TSPAN18 (tetraspanin 18)
- EIF1B (eukaryotic translation initiation factor 1B)
- TMEM53 (transmembrane protein 53)
- WIF1 (Wnt inhibitory factor 1)
- METTL16 (methyltransferase 16, RNA N6-adenosine)
- TMSB15A (thymosin beta 15A)
- VAMP2 (vesicle associated membrane protein 2)
- AGPAT2 (1-acylglycerol-3-phosphate O-acyltransferase 2)
- MRPL35 (mitochondrial ribosomal protein L35)
- FAM111A (FAM111 trypsin like peptidase A)
- ENY2 (ENY2 transcription and export complex 2 subunit)
- HLA-DQB1 (major histocompatibility complex, class II, DQ beta 1)
- ZBED3 (zinc finger BED-type containing 3)
- GCNT7 (glucosaminyl (N-acetyl) transferase family member 7)
- AFF2 (ALF transcription elongation factor 2)
- RBM34 (RNA binding motif protein 34)
- AHCTF1 (AT-hook containing transcription factor 1)
- CCDC186 (coiled-coil domain containing 186)
- ALK (ALK receptor tyrosine kinase)
- ZSCAN31 (zinc finger and SCAN domain containing 31)
- USP14 (ubiquitin specific peptidase 14)
- PNPLA2 (patatin like domain 2, triacylglycerol lipase)
- PPP2R2C (protein phosphatase 2 regulatory subunit Bgamma)
- SUPT4H1 (SPT4 homolog, DSIF elongation factor subunit)
- ENPP4 (ectonucleotide pyrophosphatase/phosphodiesterase 4)
- TM6SF2 (transmembrane 6 superfamily member 2)
- TXNDC9 (thioredoxin domain containing 9)
- UIMC1 (ubiquitin interaction motif containing 1)
- GKAP1 (G kinase anchoring protein 1)
- HECA (HECA ribonucleoprotein granule regulator)
- USP21 (ubiquitin specific peptidase 21)
- SPATA18 (spermatogenesis associated 18)
- MRS2 (magnesium transporter MRS2)
- IL18 (interleukin 18)
- LOC124902694 (uncharacterized LOC124902694)
- CYB5R2 (cytochrome b5 reductase 2)
- HIVEP2 (HIVEP zinc finger 2)
- NELFA (negative elongation factor complex member A)
- MAP1LC3B (microtubule associated protein 1 light chain 3 beta)
- CRISPLD2 (cysteine rich secretory protein LCCL domain containing 2)
- TRAPPC2B (trafficking protein particle complex subunit 2B)
- PRPF6 (pre-mRNA processing factor 6)
- DAP (death associated protein)
- RNF145 (ring finger protein 145)
- STOML2 (stomatin like 2)
- DGKH (diacylglycerol kinase eta)
- SOX11 (SRY-box transcription factor 11)
- DZIP3 (DAZ interacting zinc finger protein 3)
- CCDC86 (coiled-coil domain containing 86)
- TCTN1 (tectonic family member 1)
- ABHD8 (abhydrolase domain containing 8)
- ZNF697 (zinc finger protein 697)

Gene set: SOX30
SRY (sex determining region Y)-box 30. This gene encodes a member of the SOX (SRY-related HMG-box) family of transcription factors involved in the regulation of embryonic development and in the determination of the cell fate. The encoded protein acts as a transcriptional regulator when present in a complex with other proteins. It can activate p53 transcription to promote tumor cell apoptosis in lung cancer. The protein may be involved in the differentiation of developing male germ cells. Alternative splicing of this gene results in multiple transcript variants. A related pseudogene has been identified on chromosome 5. [provided by RefSeq, Apr 2015] (NCBI Entrez Gene Database, 11063)
